# CPC017 A549 24H-cinobufagin-10.0

Organism: Homo sapiens
Source: Enrichr library LINCS L1000 Chem Pert
Set type: genes differentially expressed after treatment with a drug or compound
Resource: https://clue.io/

Up-regulated or higher (181):
ABCD3, ABCE1, ABI2, ACAP1, ADCYAP1, ADRA2A, AK2, AKIRIN2-AS1, AKR1A1, AKR1B1, AMDHD2, ANGPTL2, ANKRD17, ANXA4, AP2S1, APOO, AQP1, ARHGAP28, ARHGAP33, ARHGAP35, ARID1A, ARRB2, ASAP2, ASIC2, ATP11A,
ATP1A1, ATP1B2, ATP5F1D, ATPAF2, AURKA, BAP1, BBX, BCL6, BRWD1, BTD, C11orf71, C1QA, C1QB, CA14, CA4, CACNG4, CACNG5, CALCB, CALD1, CALU, CAPN10, CASP10, CBFA2T2, CCDC59, CCND3,
CD44, CD59, CDK10, CEACAM21, CEP57, CEP72, CEP85, CFH, CHD8, CHMP1B, CILP, CKB, CNPY2, CNTNAP2, COG5, COL6A1, COX7C, CPSF6, CSNK2A1, CST8, CSTF2T, CTAGE11P, CTBP1, CYP3A7, CYP46A1,
DCTD, DEGS1, DPYSL3, DR1, DSN1, DUSP5, ECEL1, ECH1, EDEM3, EGFR, ELAC2, EN1, EPS8L1, ERBB3, ESR1, FAM149B1, FAM168B, FOXO1, FRY, FUT6, GCFC2, GPR107, GPR22, GRM5, GTF2E2,
GULP1, GZMA, HCG4B, HCK, HDAC6, HEATR1, HEMK1, HNF1A, HNF4A, HNF4G, HNRNPAB, HOMER2, HTATSF1, IER3IP1, IKBKE, ITGA4, ITGB5, JPT2, KCNK1, KDM3A, KIF2C, KIF5C, LAP3, LINC00588, MAP1A,
MYOZ2, NABP1, NNT, NOS3, NOX4, NPC1, NPTN, NQO2, NR4A2, NUSAP1, ODAD2, OXSR1, PANK3, PKDREJ, PKP3, PLEKHM1, PLPBP, POLR1C, PPIL2, PPP1CA, PPP1R26, PPP2R5C, PRCP, PRKAG2, PRMT2IP,
PTGES, PTMA, PTPN1, PTPN18, PTPRF, PWP1, RAB3GAP2, RAD50, RC3H2, REG1CP, RGL2, RREB1, SH3BP5, SLC35A1, SLC5A6, SMYD3, SNHG32, SPR, SYK, TBC1D1, TCERG1, TCP10L3, TMT1A, UBQLN2, UTP14A,
VWA7, XBP1, XPNPEP1, ZC3H7B, ZNF16, ZNF91

Down-regulated or lower (157):
ABCG1, ABHD6, ACSL5, ADAR, ADCK2, ADH5, ADRA1A, AKAP13, AKAP7, AKR1C1, AMBRA1, ANGPT1, ANKRD12, APMAP, APOBEC1, AQP5, ARHGAP33, ASTN1, ATF3, ATF7IP, AURKA, B3GALT1, B9D1, BBIP1, BLMH,
BLNK, BLOC1S1, BMAL1, BNC2, BTF3P11, CACNB2, CANT1, CASKIN2, CCNL2, CD24, CD81, CDC14B, CDK13, CDK9, CENPC, CENPN, CEP135, CHD3, CLEC4E, CLN3, CLOCK, CLUL1, COASY, COIL, COPB2,
CPA4, CPNE6, CREB1, CRYBB1, CTLA4, CYP2W1, DCAF6, DDX47, DEK, DICER1, DLEC1, DLGAP5, DNAJC12, DOCK6, DSP, DST, DYNLT3, EIF1, ELK4, EML3, EP300, EPOR, EPS8, ETFB, EXOSC1,
FAM120A, FAM163A, FAM174B, FER, FGA, FGF2, FGL1, FOXO4, FPR1, FUBP1, FZD9, GABPB1-IT1, GABRR2, GALNT6, GAR1, GAS2L1, GFPT1, GGA2, GJB3, GML, GNPTAB, GPRASP3, GRIN1, GUK1, GYPB,
H2BC8, HAO1, HBB, HESX1, HFE, HLA-DPA1, HLA-DRA, IGF2R, IL1B, IL6, ITGB3, ITSN2, JADE2, JPT2, KAZN, LBR, LMX1B, MAP4K4, MISP, NAV2, NGRN, NOSIP, NPBWR2, NR0B1, NR0B2,
NR2C2, NR2E1, NR2F6, NRAS, OCEL1, PAK6, PIP4K2A, PLEKHH3, PLS1, PMP22, PMPCA, PNLIPRP2, PRR5, RARB, RETREG2, RPP38, SNHG20, ST3GAL6, STUB1, STXBP2, SUGCT, TAT, TBX3, TCTN3, TMEM109,
TMEM230, TMEM268, TRAPPC14, TSPAN4, TUSC3, USP14, XPNPEP3
